Harringtonine_SNU-1
Homo sapiens, Harmonizome dataset Tahoe Therapeutics Tahoe 100M Perturbation Atlas

Harringtonine perturbation in SNU-1 cell line (Tahoe Therapeutics)

Set type: drug perturbation
Association: gene-drug perturbation associations by differential expression of gene following drug perturbation
Measurement: gene expression by RNA-seq

Increased expression (100):
- EZR (ezrin)
- ITGB1 (integrin subunit beta 1)
- ZNF292 (zinc finger protein 292)
- LDHA (lactate dehydrogenase A)
- HILPDA (hypoxia inducible lipid droplet associated)
- ERO1A (endoplasmic reticulum oxidoreductase 1 alpha)
- NUP58 (nucleoporin 58)
- GBE1 (1,4-alpha-glucan branching enzyme 1)
- KDM3A (lysine demethylase 3A)
- RBPJ (recombination signal binding protein for immunoglobulin kappa J region)
- PHLDA1 (pleckstrin homology like domain family A member 1)
- UBA6 (ubiquitin like modifier activating enzyme 6)
- PLK2 (polo like kinase 2)
- PRPF38B (pre-mRNA processing factor 38B)
- BHLHE40 (basic helix-loop-helix family member e40)
- FLNB (filamin B)
- WDR45B (WD repeat domain 45B)
- BIRC3 (baculoviral IAP repeat containing 3)
- TXNIP (thioredoxin interacting protein)
- NAMPT (nicotinamide phosphoribosyltransferase)
- DDIT4 (DNA damage inducible transcript 4)
- PPP1R15A (protein phosphatase 1 regulatory subunit 15A)
- WDR43 (WD repeat domain 43)
- S100A11 (S100 calcium binding protein A11)
- DDX3Y (DEAD-box helicase 3 Y-linked)
- RNMT (RNA guanine-7 methyltransferase)
- ASCC3 (activating signal cointegrator 1 complex subunit 3)
- CRIM1 (cysteine rich transmembrane BMP regulator 1)
- MDM2 (MDM2 proto-oncogene)
- ESF1 (ESF1 nucleolar pre-rRNA processing protein)
- CABIN1 (calcineurin binding protein 1)
- SEC31A (SEC31 homolog A, COPII component)
- GADD45A (growth arrest and DNA damage inducible alpha)
- EIF5B (eukaryotic translation initiation factor 5B)
- CASC3 (CASC3 exon junction complex subunit)
- BIRC2 (baculoviral IAP repeat containing 2)
- RBM25 (RNA binding motif protein 25)
- LOC112694756 (uncharaterized LOC112694756)
- ANXA2 (annexin A2)
- RTN4 (reticulon 4)
- INSIG2 (insulin induced gene 2)
- ARRDC3 (arrestin domain containing 3)
- ID3 (inhibitor of DNA binding 3)
- DNAJC5 (DnaJ heat shock protein family (Hsp40) member C5)
- BTAF1 (B-TFIID TATA-box binding protein associated factor 1)
- DUSP4 (dual specificity phosphatase 4)
- CDV3 (CDV3 homolog)
- DENR (density regulated re-initiation and release factor)
- ZNF160 (zinc finger protein 160)
- HMGB2 (high mobility group box 2)
- BNIP3 (BCL2 interacting protein 3)
- KDM4C (lysine demethylase 4C)
- DNAJC3 (DnaJ heat shock protein family (Hsp40) member C3)
- SRP19 (signal recognition particle 19)
- COG6 (component of oligomeric golgi complex 6)
- MIMS1 (mitochondrial inner membrane structural 1)
- ERRFI1 (ERBB receptor feedback inhibitor 1)
- RSRC2 (arginine and serine rich coiled-coil 2)
- MYL6 (myosin light chain 6)
- FLNA (filamin A)
- HOOK2 (hook microtubule tethering protein 2)
- EIF2AK3 (eukaryotic translation initiation factor 2 alpha kinase 3)
- TRA2A (transformer 2 alpha homolog)
- PDK3 (pyruvate dehydrogenase kinase 3)
- ELP2 (elongator acetyltransferase complex subunit 2)
- CNNM2 (cyclin and CBS domain divalent metal cation transport mediator 2)
- TENT4A (terminal nucleotidyltransferase 4A)
- P4HB (prolyl 4-hydroxylase subunit beta)
- ZNF217 (zinc finger protein 217)
- GATA6 (GATA binding protein 6)
- BTG1 (BTG anti-proliferation factor 1)
- SUCO (SUN domain containing ossification factor)
- ARF4 (ARF GTPase 4)
- PNISR (PNN interacting serine and arginine rich protein)
- MT2A (metallothionein 2A)
- GLMN (glomulin)
- DIPK2A (divergent protein kinase domain 2A)
- PICALM (phosphatidylinositol binding clathrin assembly protein)
- RUNX1 (RUNX family transcription factor 1)
- CTNNBL1 (catenin beta like 1)
- WSB1 (WD repeat and SOCS box containing 1)
- RYBP (RING1 and YY1 binding protein)
- HSPA5 (heat shock protein family A (Hsp70) member 5)
- TSNAX (translin associated factor X)
- AUH (AU RNA binding methylglutaconyl-CoA hydratase)
- HELZ (helicase with zinc finger)
- THOC1 (THO complex subunit 1)
- CNOT8 (CCR4-NOT transcription complex subunit 8)
- ETS1 (ETS proto-oncogene 1, transcription factor)
- UFM1 (ubiquitin fold modifier 1)
- CCNK (cyclin K)
- BTBD10 (BTB domain containing 10)
- DNAJB11 (DnaJ heat shock protein family (Hsp40) member B11)
- SF3B1 (splicing factor 3b subunit 1)
- ATP7B (ATPase copper transporting beta)
- SPTY2D1 (SPT2 chromatin protein domain containing 1)
- MAP2K1 (mitogen-activated protein kinase kinase 1)
- ENO2 (enolase 2)
- TMEM39A (transmembrane protein 39A)
- LEO1 (LEO1 component of Paf1/RNA polymerase II complex)

Decreased expression (100):
GAPDH, VCL, PDE4B, PTMA, RBMS3, B3GALT1, FOXP1, PDE4D, NFAT5, NBEA, BMP10, SOX6, DLG1, HDAC9, SSBP2, TPT1, EGR1, PKM, CPED1, EGFR, GLI3, TJP1, SCD, EFNA5, PABPC1,
MINDY2, DPYD, CCND1, TMSB4X, ADAM10, IMMP2L, MKI67, STAT1, INPP4B, ENOX1, RPS6, TXNRD1, TNFRSF11B, AHNAK, ZMYND8, NFIA, ACTG1, GLI2, RPL35A, CAMKMT, NPAS2, HSPB1, TCF7L2, GPHN, ZFAND3,
RPS8, RPL34, KPNB1, MYO5C, TCF12, MTHFD1L, CUX1, EIF2AK2, S100A4, ALDH3A2, LPP, TOP2A, TTC28, PYGB, ZNF438, AGAP1, NF1, ZEB1, MAP4, SPATS2L, HSP90AA1, CALM2, RHOA, NFE2L2, TPM4,
HSPH1, DIAPH3, TEAD1, SMC4, EXOC6B, FAF1, KIF5B, PDE7B, DGKH, UNC13A, LOXL3, DOCK3, ASH1L, SMYD3, PRUNE2, CYB5B, NAV2, BMP2K, B2M, EIF4G3, RPLP1, ANXA1, SERPINB1, RPLP0, NFKBIA
